Gene list: PRDX1
Organism: Homo sapiens
Source: Harmonizome dataset CM4AI KOLF21J CRISPRi Gene Perturbation Atlas
Set type: gene perturbation
Association: gene-gene perturbation associations by differential expression of gene A following perturbation of gene B
Measurement: gene expression by RNA-seq
peroxiredoxin 1. This gene encodes a member of the peroxiredoxin family of antioxidant enzymes, which reduce hydrogen peroxide and alkyl hydroperoxides. The encoded protein may play an antioxidant protective role in cells, and may contribute to the antiviral activity of CD8(+) T-cells. This protein may have a proliferative effect and play a role in cancer development or progression. Four transcript variants encoding the same protein have been identified for this gene. [provided by RefSeq, Jan 2011] (NCBI Entrez Gene Database, 5052)

Increased expression (205):
DMRT1, KCNH4, SCGN, SLC7A9, APOBEC4, DDX47, MEOX1, NXPH4, ARHGEF38, FLI1, PTTG2, CD79A, CNTFR, BNC1, SCEL, EVPL, SBK3, CX3CR1, PCDHB10, PCDHB7, NYAP2, ASB15, FAM153A, CD274, SPOCK2,
CSRP3, P2RY2, THPO, CD93, CCDC116, SCG2, SCN2B, HOXB2, SLC25A45, SKOR2, TNFSF18, TNFSF10, REN, LCN15, TTLL2, MYBPC1, DDN, BHLHE22, SPINK4, CX3CL1, TMEM176A, TNFRSF6B, BTC, CD163, UGT1A8,
SOX18, LRRC63, CSNK2A2IP, ROPN1L, SPI1, SPRR2G, SMLR1, TMPRSS4, FOXC2, DYNLRB2, HTR3C, SPATS1, MSANTD5, NOTCH2NLB, DEFB109B, MYMK, ACP4, CFAP276, GARIN1A, CFAP157, JAML, TMEM170A, MBIP, LTA, CATSPER3,
LIX1, GOLGA6L2, MAL, SPATA31G1, CCDC13, POMC, ACOT1, CYP3A4, TLR6, GDF9, TAS1R1, S100G, RASAL3, MYOC, MYOT, TBX5, PGC, LIPK, SMIM22, DUOXA1, NPHS2, SLC28A1, MAGEA10, ALLC, TMPRSS13,
APOC4, TGM6, SLX1A, DRD5, FCMR, PPP1R14C, SMYD1, NPFFR2, PTCRA, TP53AIP1, DNAJC22, SEMG1, HEMGN, LST1, CSTA, BPIFB2, NPAS4, WFDC6, RHAG, SULT2A1, GALNT15, RPRD2, NLRP3, PTPN20, C2orf78,
PRSS33, MYO16, OR14J1, DIO3, HIGD2B, RBBP8NL, KCNA1, KCNA2, LAMB4, CNGB1, HLA-DQA1, CRYAA, HK3, ASCL1, ASCL5, CD226, CLEC2A, GOLGA8K, TMEM52B, C8orf89, COL6A5, NPR3, FAM81B, SIRPG, SAMD3,
HBM, ZNF404, SCARF1, ITGB1BP2, PLCL1, RDX, ATG16L1, NTAN1, RAP2B, PYM1, CMTR2, CHRM5, TMEM178A, EIF2AK4, RBMX, FSIP2, ZBTB6, LDHC, SUMO4, ZNF829, KLRG2, ANKRD46, KIFBP, SWAP70, GINM1,
GADD45A, MRPL30, TMBIM1, PRKCE, L1CAM, METTL18, MCM3AP, PVR, RPS6KA6, KIAA1328, ZFPM1, MAML3, FGF13, ZFHX2, SYDE1, VPS41, RIBC1, FOXN3, SEMA3G, ANO4, GJA9, LHX6, ZNF844, WDR64, FGF8,
NUP85, PRSS35, TDRP, DTNA, TSN

Decreased expression (83):
LRRC39, ATG4A, GPR146, TOX, C3orf49, FAM43B, ABCG4, SLC5A11, GTSF1, GPR20, LOC105378220, SCIN, TWIST1, NRSN1, PRDX1, SPINT4, RSPO2, IL5RA, CBLIF, GNGT2, F5, TACR2, MIA, CATSPERD, CLDN9,
TNS1-AS1, ATP13A4, ELAVL4, HEATR9, TM4SF20, CFAP141, LY6G5B, ITGB7, KLHL10, EGR2, TPPP2, WFDC8, CAMK2B, SERPINB4, EVI2A, CTAGE9, OAZ3, FGF16, TMIGD3, MCTP2, ORM2, FCER1G, C16orf46, CLC, ZNF572,
TGFB3, MMP26, GGT1, YIF1A, RRP1, GREB1, TBC1D14, CD200R1L, APLF, IL10RB, GDF6, VEZF1, CDH9, TRIM17, LIPH, SEMA4G, ARL15, CDCA3, CDCA7, PCDH17, ATG9A, CEMIP, NOX4, GNPDA1, LY75,
XPNPEP3, SBNO1, EIF4E, EEF1AKMT4, SLC27A1, ANKDD1B, LEAP2, SLC25A44
